# CPC017 NPC 24H-bis-tyrphostin-10.0

Organism: Homo sapiens
Source: Enrichr library LINCS L1000 Chem Pert
Set type: genes differentially expressed after treatment with a drug or compound
Resource: https://clue.io/

Up-regulated or higher (41):
- SDHB (succinate dehydrogenase complex iron sulfur subunit B)
- APOE (apolipoprotein E)
- WASHC3 (WASH complex subunit 3)
- RAP1GAP (RAP1 GTPase activating protein)
- CDC14B (cell division cycle 14B)
- CAST (calpastatin)
- SLC2A6 (solute carrier family 2 member 6)
- BEX4 (brain expressed X-linked 4)
- GADD45B (growth arrest and DNA damage inducible beta)
- CTRB2 (chymotrypsinogen B2)
- AASS (aminoadipate-semialdehyde synthase)
- KCNJ12 (potassium inwardly rectifying channel subfamily J member 12)
- HLA-DRA (major histocompatibility complex, class II, DR alpha)
- AHNAK (AHNAK nucleoprotein)
- DCK (deoxycytidine kinase)
- IER3 (immediate early response 3)
- TMEM230 (transmembrane protein 230)
- ALPK3 (alpha kinase 3)
- COLGALT2 (collagen beta(1-O)galactosyltransferase 2)
- APMAP (adipocyte plasma membrane associated protein)
- DFFB (DNA fragmentation factor subunit beta)
- AOX1 (aldehyde oxidase 1)
- ERAL1 (Era like 12S mitochondrial rRNA chaperone 1)
- EPHX2 (epoxide hydrolase 2)
- GRN (granulin precursor)
- ZNF589 (zinc finger protein 589)
- CD3E (CD3 epsilon subunit of T-cell receptor complex)
- EDDM3B (epididymal protein 3B)
- BIRC2 (baculoviral IAP repeat containing 2)
- NOX4 (NADPH oxidase 4)
- APC2 (APC regulator of Wnt signaling pathway 2)
- ADH5 (alcohol dehydrogenase 5 (class III), chi polypeptide)
- NKAPD1 (NKAP domain containing 1)
- DPT (dermatopontin)
- GTF2H3 (general transcription factor IIH subunit 3)
- ABCA4 (ATP binding cassette subfamily A member 4)
- EPS8L2 (EPS8 signaling adaptor L2)
- BNC2 (basonuclin zinc finger protein 2)
- C19orf53 (chromosome 19 open reading frame 53)
- HOXA11 (homeobox A11)
- ATP6V1E1 (ATPase H+ transporting V1 subunit E1)

Down-regulated or lower (26):
CAPN10, FN1, ABCC5, YRDC, GYG2, RC3H2, CEP72, DNMT3A, ALOX5AP, ECEL1, AQP9, NRTN, AQP7, CDC42EP4, CHD8, PCBD1, PHAF1, COL4A3, COMMD8, PRKG1, DEFB1, NRP1, AGPAT1, RETREG2, CDK10,
TCF12
